# CPC011 HT29 6H-vindesine-10.0

Organism: Homo sapiens
Source: Enrichr library LINCS L1000 Chem Pert
Set type: genes differentially expressed after treatment with a drug or compound
Resource: https://clue.io/

Up-regulated or higher (61):
CEP72, HNRNPAB, HEBP1, DSG2, CA12, CMKLR1, CENPS, NALF2, FDFT1, DKK3, ACSF2, ATXN2L, COL1A1, FGF5, HOMER2, CLN8, NOTCH1, AP1M2, ATRAID, ITGB3BP, TSC22D3, CALU, TSPAN3, SH3BP5, TMEM106C,
AKR1B1, CILP, UBE2J1, FAM149B1, CCL18, DNAI2, ARMC9, C1orf35, BLTP1, EDEM3, ACTG1, CFLAR, BTD, BAP1, IKBKB, JPT2, CNPY2, CAPN10, CCR9, C1QB, ANKRA2, ACSBG1, NAXD, AMDHD2, CHMP1B,
ARID4B, P4HTM, ABCF2, ARHGEF3, ARHGAP28, RAC2, APOE, BATF, TCERG1, CAPZA2, EHMT1

Down-regulated or lower (26):
- C1orf54 (chromosome 1 open reading frame 54)
- DPF2 (double PHD fingers 2)
- AURKA (aurora kinase A)
- NR0B1 (nuclear receptor subfamily 0 group B member 1)
- MAPKAPK2 (MAPK activated protein kinase 2)
- DOCK9 (dedicator of cytokinesis 9)
- ALDOA (aldolase, fructose-bisphosphate A)
- CLEC1B (C-type lectin domain family 1 member B)
- ARL6IP4 (ARF like GTPase 6 interacting protein 4)
- STEAP1B (STEAP family member 1B)
- PUM2 (pumilio RNA binding family member 2)
- CAMK2B (calcium/calmodulin dependent protein kinase II beta)
- KAZN (kazrin, periplakin interacting protein)
- DTL (denticleless E3 ubiquitin protein ligase adapter)
- ABCC6 (ATP binding cassette subfamily C member 6)
- CEP104 (centrosomal protein 104)
- CA4 (carbonic anhydrase 4)
- HRH3 (histamine receptor H3)
- GABBR1 (gamma-aminobutyric acid type B receptor subunit 1)
- MELK (maternal embryonic leucine zipper kinase)
- AMPD3 (adenosine monophosphate deaminase 3)
- ANXA2 (annexin A2)
- NRIP3 (nuclear receptor interacting protein 3)
- HSPH1 (heat shock protein family H (Hsp110) member 1)
- CASKIN2 (CASK interacting protein 2)
- TRIB1 (tribbles pseudokinase 1)
